Organism: Homo sapiens
Source: Enrichr library LINCS L1000 Chem Pert Consensus Sigs
Set type: genes differentially expressed after treatment with a drug or compound
Resource: https://maayanlab.cloud/sigcom-lincs/#/Download

Up-regulated or higher (246):
AAMDC, ACBD3, PTTG1, C7, CXCL1, PEG3, PSMD5, CCNA1, ZEB2, RNF144A, GAB2, KRCC1, DNAJB9, RNASE3, KLHL24, SPON1, ATAD2, MAOB, PDGFRA, STX1A, SETD1B, POLB, IGF1, CTH, MKRN1,
JAG1, CNOT8, MKNK2, PPP1R16B, INTS8, RAD9A, BAZ2B, RESF1, IL1R1, COG4, ATP6V1B2, ZNF451, EZH2, POLR2K, PCK1, SECISBP2L, HSPB8, GPSM2, TESK1, NRBF2, ZNF468, CHAC1, GSTM2, C2CD2L, PRKCB,
ADCY9, SIDT2, GATA6, FOXA1, CEACAM6, JUND, NDRG1, TFF3, PCSK1, DCP2, RGS3, BDH1, KDM7A, CEBPB, TMEM59, TSPAN13, ATP10B, PRRC1, SNCA, PTGER4, SOX4, SELENBP1, RSRP1, TENT5C, SELENOP,
TXNIP, ATP8A1, OSR2, CDKN1B, ABHD4, UNC13B, PAPSS2, CDK2AP2, HLX, PAX8, GADD45A, HMGCR, SCPEP1, SNX2, KLK11, PLAC8, EFCAB14, DEFB1, NPC2, IDI1, CYTIP, IMPA2, IFI30, EIF1B, RNASE2,
FAM111A, CLEC2B, CBLB, GCH1, SPTLC2, PJA2, SELL, ZBTB18, SAMSN1, RAP1A, AOPEP, ENPP2, CRYM, KLK10, HOXD1, SRSF11, PHGDH, IFT20, EIF4A2, GABARAPL1, HERC5, CCL18, IFNGR1, CDKN2AIP, PTPN1,
MEST, BCHE, S100A8, RAB6A, RAB2A, SLC15A2, IFI27, LMNB1, ARID4A, SUCLG1, CD200, TERF2IP, CCL20, C2, AP1G1, PID1, BMP7, IL18, RPS6KA2, STX3, IGFBP5, YTHDF3, ARL4A, VAMP1, LAMP3,
KDM2A, DHCR24, OSBP, PCSK5, CRYZ, LGALS8, ATP6V1A, ANKRD49, DIRAS3, KDM5B, KAT6A, ESRP1, GSTA4, SSBP3, CELSR2, FOSB, EIF4EBP2, SCML2, LRIF1, LBH, MOAP1, FOXO4, UVRAG, WDR47, PPP2R5A,
ATG3, TBPL1, CDKN1C, ZNF318, LAMP5, CDK1, CYTH1, ETS2, GABRE, ZNF83, CAMLG, CTSD, SLC1A4, FCHO1, ZBTB14, HBP1, XBP1, WDR26, WT1, GPNMB, SQSTM1, ASS1, DDIT4, TGDS, ENPP4,
NCOA3, BSDC1, AMMECR1, TSC22D3, TPP1, GREB1, TJP1, NMU, LUC7L3, GPX3, SCML1, ATP6AP2, IRF8, ITM2A, SLC7A8, CDIPT, MAP3K4, ZNF672, CLDN1, CLC, NXF1, COXFA4, GSTM3, SACM1L, SCP2,
SIAH2, STAR, TAX1BP1, ASRGL1, ERBB3, CLIC5, PRP4K, RRP8, CDC25B, TXNRD1, PELI1, EGR3, TFRC, EVI2A, TCAF1, TNFSF13, LYVE1, GBP2, GDF15, SLCO3A1, ALDH6A1

Down-regulated or lower (248):
MYL6B, CA2, KRT23, PROM1, KCNN4, MB, TPM2, ACOX2, ELK3, CD59, AHNAK2, MRPL12, TLE2, RBM3, MSMB, SERPINE2, CHI3L2, SFN, PFKP, OGFRL1, CCN2, SRI, SCG2, STEAP1, KRT5,
PIP, EN1, FGFR1, AZGP1, CPB1, CALML5, SLC19A1, COL9A3, SDC1, SLPI, DBN1, LEF1, C1QBP, SLC4A4, CAPN2, ADAM9, POSTN, SHC1, PKM, AKR1B1, DUSP2, IFNGR2, LRRC17, MMP11, PERP,
JAM3, MFAP2, SCUBE2, S100P, EFNB3, SERPINA3, RAI14, SFRP1, ADM, SOX9, RANBP1, GALNT2, DLC1, CYTL1, SLC22A4, PDLIM1, TBC1D1, TPM4, MYC, PCOLCE2, CAVIN1, UBE2E3, BBOX1, COL9A2, COL5A2,
VIM, FHL2, SYNM, PTX3, FXYD5, MEIS2, SERPINE1, DUSP5, KRT15, CRABP2, DST, PDE4A, PLBD1, ITGA6, LTF, MPDU1, RRS1, KRT7, FAP, MIF, PPP1R3C, SIRPA, BAG2, TNFRSF12A, ITGB4,
BCAR3, ZNF91, SERPINF1, SCAMP4, COX7A1, IER3, REG1A, SLC27A6, STEAP3, PHLDA1, ANPEP, CCDC85B, OXSR1, FABP4, SPATS2L, AEBP1, DUSP4, SMAD1, DUSP1, ELOVL6, PFAS, KRT14, IGFBP3, FZD2, WNT5B,
FASN, ID3, CST1, SERPINB5, CADM1, NME4, ZKSCAN1, GALNT1, INHBA, ERBIN, MARCKS, TP53, APOBEC3B, ELN, S100A4, EMP3, FZD7, PHKA1, GPX1, ZNF423, LGALS1, LDHB, ZEB1, PON2, AKAP12,
CSRP2, PLIN3, GALE, PLK2, DKK1, MRTO4, CRABP1, GABRP, COL6A2, RARRES1, FSCN1, TM4SF1, PITPNC1, LOXL2, FABP7, PSCA, SLC75A1, LMO2, ID1, NRN1, EIF5A, FSTL1, UGP2, SACS, SLC2A10,
CAMK2N1, SH3TC1, PRMT1, MDFIC, BSG, CYP1B1, BID, CAPN6, TRIM29, CHMP6, AXL, TIMP3, CA12, MYOF, PDE9A, EHBP1, ZSCAN18, CROT, SPRY2, PNMA2, RCBTB2, HOMER3, ACTN1, S100A2, CNN3,
UBE2G2, CBFB, TMEM158, STK39, GOLIM4, SLC14A1, MRPL23, NOLC1, FJX1, MGP, HES1, CXCL14, FOXD1, VTCN1, PTPRF, CDK2AP1, FBN2, SMYD2, RTN4, NOP16, FN1, FABP5, FOSL1, NIP7, ASPN,
TGFBI, PARVB, MMP7, CD151, ITGBL1, AQP3, RGS10, KRT6B, GAA, KRT17, COMT, MZT2A, EZR, GPRC5A, TGFB1, OXTR, FOXC1, SRPX, MTCL1, PDLIM4, UAP1, AGPAT5, COA3

Gene list: Ferulic-Acid
